# C2CD4D

Organism: Homo sapiens
Source: CM4AI KOLF21J CRISPRi Gene Perturbation Atlas, Harmonizome

Up-regulated genes (217):
MAP3K7CL, PVALEF, TREX2, GIPR, CA9, USP26, DNAAF8, SPRN, PLCH2, PRAF2, SMIM7, UTS2, GUCY2D, WDR64, CCDC152, TNFRSF18, URAD, BNIP2, SYCE3, TBXA2R, LRRN4CL, UCMA, ADAM12, RBMX, RASGRP4,
FGF14, SP6, GRSF1, TTLL8, OVGP1, POLA2, HMX2, DNMT3A, TMPRSS9, NTRK1, C17orf114, TTLL10, TMEM238L, CPA2, TAFA3, SLC26A9, BATF2, ADRB3, TTC34, CFAP107, EDAR, LAMB4, PLPP4, COL11A2, TOPBP1,
RBBP8NL, CDK2AP2, RPS29, MATN4, SLC16A7, CLCF1, ANGPTL8, EXTL1, ICAM5, ZNF529, PTPN13, UBE2QL1, MPPED1, PRDM16, STAB1, SIRPB1, PTP4A2, ISM2, MEPE, S100A14, C5orf58, FOXD1, TBC1D3I, ABLIM3, ZBBX,
ZCCHC12, GNPDA2, AK2, GSC2, ATAD3C, LRRC46, SPINK4, TMEM151A, NPNT, ARHGEF15, PRSS41, ERGIC1, NRDC, FGF10, SYCP1, MTMR4, TMIE, WWTR1, ICAM2, KCNA2, COL7A1, APOBEC3A, H2BC13, ERI3, RANBP6,
TMEM271, ATP10B, MIA, IL17REL, CIMIP4, MAGEA2, SYT5, ADTRP, NEK2, QRFP, R3HDML, C1orf116, POU5F2, COL17A1, SPTBN5, ZNF608, FZD1, HRH4, AKAP14, CHRFAM7A, GNB1, GK3, DENND5B, ENKUR, RAD9B,
CALML6, MAGEA12, NANOGNB, STXBP6, CCL25, ATOH8, VSTM2A, PROX1, MDFIC2, EAF1, KAZALD1, FNDC8, LY6H, DSG1, ACSL5, GAGE10, PABPN1, C6orf58, C11orf96, BUB1B, KCNS2, POU5F1, EIF3J, SLC45A2, CD22,
GNAT3, BMP5, WTIP, LRG1, MYO9B, DIO3, SULT1A4, IFIT2, ADAMTSL5, DOK2, IL1A, AIRE, PCDHGB3, C5AR2, MDN1, H4C14, PRRT4, POSTN, SNX31, CD3G, PKD2L1, DBR1, FAF1, RASD1, PARL,
H3-3A, SEL1L2, FAAP100, ARSI, POU3F2, AMBRA1, WNT16, PGBD4, SHCBP1L, SLC6A18, C1QTNF8, MGAT4C, TNFSF8, C1QL3, PON3, MAML1, MYF5, VPS11, LHX2, HAMP, TGM7, NPIPB8, VCAN, LY6G5B, BTK,
CD46, TNR, LTF, KCNA7, MT1HL1, FCAR, DNAI2, PLA2G4D, LMNTD2, ENTPD8, ROPN1B, HLA-DPA1, TDO2, OCSTAMP, PRND, HMGCR, IMPG2
